AC-17-PC87_1uM
Homo sapiens, Harmonizome dataset NIBR DRUG-seq U2OS MoA Box Gene Expression Profiles

Dose=1uM, Chk2 Inhibitor II targeting CHEK2 (Novartis, 9969021)

Link: https://pubchem.ncbi.nlm.nih.gov/compound/9969021
Set type: drug perturbation
Association: gene-drug perturbation associations by differential expression of gene following drug perturbation
Measurement: gene expression by RNA-seq

Increased expression (2):
TMEM258, UBA52
